Organism: Homo sapiens
Source: Enrichr library L1000 Kinase and GPCR Perturbations
Set type: genes differentially expressed after knockdown, knockout, mutation or overexpression of the named gene
Resource: https://clue.io/

Up-regulated or higher (300):
ABL2, ACKR5, ACTB, ADCY9, ADGRB3, ADPRH, ADRA1A, AKT2, ALLC, ALX3, AP4E1, ARIH1, ATG10, ATXN7L1, AXIN1, B2M, BIN3-IT1, BMP10, BMP8B, BTBD18, C19orf73, C5AR2, CCDC30, CCDC82, CCR8,
CDH20, CDH9, CDON, CFAP46, CHRNA1, CHRNB3, CHRNB4, CLOCK, CNR2, COLEC10, COX4I1, CRHR2, CRX, CSF2RA, CSHL1, CSNK1D, CTAGE11P, CYP19A1, CYP2U1, CYSLTR1, CYSLTR2, DDO, DIAPH2-AS1, DISC1, DLGAP2,
DMPK, DMWD, DRD3, DRD4, DRICH1, DSTYK, E2F4, EEF2, EFNA2, EIF1, ELK1, ELL, EPHA3, ESS2, ETV7, FAM106A, FBXW10B, FCGR1A, FGF23, FLJ21369, FYB1, FZD9, GBA3, GBX1, GCKR,
GCM1, GGA3, GH1, GH2, GHSR, GLI2, GLI3, GM2A, GNAT1, GNAT2, GOLGA6A, GOLGA8G, GOSR2, GPR45, GRIP1, GUCY2F, H2AC15, H3C12, HCG4B, HCRTR2, HERC3, HIF3A, HMGCS1, HOXA4, HRH4,
HS3ST3B1, HYAL4, IFNA10, IFNA21, IFNA7, IKZF1, IL2RG, IMPG1, IQSEC3, IRF4, JAK3, KCNA1, KCNC4, KCNE2, KIAA0087, KIF25-AS1, KIR3DX1, KISS1, KLHL18, KLHL35, KRT12, KRT35, KRT37, KRT85, KRTAP1-1,
KRTAP4-7, KXD1, LAMB4, LCOR, LINC00574, LLPH, LOC100127886, LOC100507284, LPAL2, LRRC23, LY9, MAGEA8, MAGEC2, MAML3, MAN1B1, MAP2K7, MAPK8IP2, MAU2, MC3R, MCF2L2, MEAK7, MEOX2, MIA2, MIER2, MIF,
MIP, MR1, MTMR10, MTNR1B, MYF5, MYO7B, MYOD1, NACA, NCOR2, NEU3, NIN, NMBR, NPHP4, NPVF, NR2E3, NR5A1, OGFR, OR10C1, OR10H2, OR12D3, OR1E1, OR1G1, OR2F1, OR7E24, OSBPL7,
OTOF, PBXIP1, PCDHA6, PCGF1, PCSK6, PDE12, PDE1B, PDZD7, PGLYRP4, PHF1, PIK3C3, PIK3R4, PITPNM3, PKDREJ, PKM, POFUT2, POLR1F, POU3F3, PPIA, PPIAL4A, PRPF31, PRSS53, PSG11, PSMB1, PSMD9,
PVT1, RAB11FIP5, RAB7A, RAD54L2, RALGPS2, RAPSN, RARB, RAVER2, RBM48, REL, REPS1, RGS14, RLBP1, RNF17, RNF216, RNPS1, RPL13A, RPL17, RPL35, RPL4, RPL8, RPS14, RPS28, RPS2P45, RPS6KA6,
RPS8, RRH, RRN3P1, SAA3P, SBNO1, SCAND1, SCAND2P, SCARB1, SCN10A, SCNN1D, SCRT1, SEC14L3, SEMA7A, SH2D3A, SH2D3C, SIGLEC6, SIRT3, SLC19A4P, SLC28A1, SLC4A5, SLC66A3, SLC6A5, SLC9A3, SMG6, SMPD1,
SNAPC5, SP3P, SPACA1, SPO11, SPTLC3, SRCAP, SSX7, STIM1, STK3, SUPT7L, TACR1, TAF1C, TAP2, TAPBP, TAPT1, TAS2R7, TBC1D2B, TBX6, TEF, TEP1, TEX14, TEX15, TIMM50, TLL2, TRBC2,
TRIM3, TRIM48, TRPC2, U2AF2, ULK4, USP27X, USP29, VRK3, VSX1, VWA7, WNT2B, WNT3, WNT6, XIST, ZBTB33, ZBTB7A, ZC3HAV1, ZFAND3, ZKSCAN8, ZNF132, ZNF154, ZNF451, ZNF549, ZNF550, ZXDB

Down-regulated or lower (300):
ABCG4, ABI2, ABO, ACOXL, ACTL7B, ACTR8, ADAM22, ADAM3A, ADAMTS13, ADARB2, ADCY10, ADH5, ADRB1, ADRB3, AIRE, AKAP3, ANAPC1, ANKRD36BP2, ANP32B, AOC4P, APOL5, AQP7, ARHGAP26, ARHGAP44, ARMC7,
ARR3, ASIC1, ASIC2, ASMTL-AS1, ATP7A, AVPR2, B4GALT7, BACE1, BMP8A, BRAP, BRME1, BTNL2, C10orf95, C2CD5, C2orf72, CABP5, CACNA1I, CACNB1, CALU, CAPN11, CARF, CASP5, CCAR2, CCDC22, CCDC33,
CCNI, CCT8L2, CDK13, CDKL5, CELA2B, CEMP1, CEP15, CHRNA2, CHRNA4, CHRNE, CHST8, CIB2, CLDN14, CLUL1, CNGB1, CNGB3, CRHR1, CTCF, CTNNA3, DNAJC4, DND1, DNM1, DOLPP1, DSCC1, DUOX1,
DUX4L8, EFCAB11, ELK4, ELP6, ENOPH1, EPHA1, ERC2-IT1, ERN2, ETFB, EXOSC7, F2RL3, FAM149B1, FAM224A, FAM3C, FANCC, FBXO24, FBXO40, FOXE3, GBX2, GCGR, GDAP1L1, GEMIN8, GJB1, GNAT3, GNB3,
GP6, GPRASP3, GPT, GRK4, GSTK1, GUCA1B, HAP1, HAPLN2, HNF1A, HNF4A, HOXA3, HTR1A, IFT81, IGHV5-78, IGSF9B, IHH, KANK3, KCNA4, KCNAB3, KCNJ9, KLF12, KLF17P1, KLHL23, KLK13, KRT36,
KRT8, KRT84, L2HGDH, L3MBTL1, LAMA4, LDB3, LINC01711, LMAN1L, LMAN2, LOC100294145, LOC145678, LOC440792, LOC729164, LOC730227, LOC81691, LRRC3, LRRC36, M6PR, MADCAM1, MAGEB4, MAP4K5, MCF2, MRPL19, MT4, MTMR8,
MTNR1A, MUC3A, MXD3, MYBPC3, MYH6, MYL7, MYT1, NF2, NFYB, NGB, NIPAL3, NOL10, NPHP1, NPPA, NR2F6, NRAP, NSD1, NUDT6, NUP214, NYX, OCLM, ODF1, OR10H1, OR12D2, OR1F2P,
OR3A1, OR7C2, OR7E19P, P2RX3, PACC1, PAF1, PART1, PATZ1, PBRM1, PCDHB12, PCSK7, PCYT1B, PGRMC1, PHAF1, PLCH1, PLEKHA8P1, POLD4, POLH, POLL, POU6F2, PPIL2, PPM1A, PPP1R3A, PRDM1, PRDM10,
PREX2, PRM2, PSPN, PTGDR2, RAB40AL, RAB8A, RAP2A, RCE1, RECQL4, RFX2, RGS6, RGSL1, RNF185, RNPEPL1, ROS1, RPL13, RPL18, RPS25, RS1, RXFP3, SDC1, SEC14L4, SEMA3F, SEMA3G, SGK2,
SHC3, SHCBP1L, SHMT1, SIGLEC5, SIRT5, SLC19A1, SLC22A7, SLC24A1, SLC26A1, SLC30A3, SLC35A1, SLC4A7, SLC8A1, SNTB2, SOX18, SPATA31C2, SPINT3, SSTR5, STXBP6, SULT4A1, SYNPO2L, TAL1, TARBP2, TBL2, TBX5,
TCAP, TCF3, TCP10L3, TERT, TEX10, TEX261, THAP9, THOC5, TLX2, TMC7, TMEFF1, TMEM127, TMEM151B, TMEM184C, TMSB4Y, TNNI3, TNNI3K, TP53TG5, TPI1, TRMO, TTC38, TTTY2, TUB, TUBA8, TUT1,
TYMS, UCP3, UGP2, USP22, VASH1, VRTN, WDR4, WDR62, WDTC1, XIAP, XRCC3, YY1, ZC3H7B, ZDHHC3, ZFR2, ZNF16, ZNF197, ZNF235, ZNF250, ZNF257, ZNF286A, ZNF493, ZNF692, ZNF696, ZNF839

Gene list: SLK knockdown 96h MCF7
